Organism: Homo sapiens
Source: Enrichr library LINCS L1000 Chem Pert
Set type: genes differentially expressed after treatment with a drug or compound
Resource: https://clue.io/

Up-regulated or higher (115):
ABHD11, ACO1, ADAMTS1, ADD3, ADI1, AGR2, ALDH1A3, ALDOC, ANK3, ANP32E, ARPP21, ASAH1, ATP10B, BHLHE40, CAV1, CD48, CDC42, CDKN1A, CGA, CLEC2B, COL5A2, CXCL9, CYBA, CYP1A2, DDX3Y,
DLD, DSG2, ECM1, EGFR, EIF1AY, EPB41L2, ERBB4, EREG, ETNPPL, EXOSC4, F3, FAM3C, FASN, FDXR, FOLH1, FOLR1, FOSL1, GALNT12, GDF15, GPM6A, GPNMB, GPX1, GRIA2, GSTM3, HLA-DMA,
HLA-DPB1, HOMER1, HOMER2, HSPB8, IFITM1, IGFBP7, ITGB5, ITM2A, KCNE4, KDM5D, KIAA0485, KLF9, LEFTY1, LMO3, LRRC17, MAOA, ME1, MEF2C, MEIS2, METRN, MGLL, MLPH, MMP3, MN1, MYLK,
NELL2, NQO1, NRGN, NTS, OLFM4, PAK1, PAX6, PDE8B, PDK4, PEA15, PFKM, PIK3R1, PRAME, PRKAR2B, PRKCB, PSAT1, RAMP1, REEP5, RGS4, RGS5, RHOBTB3, RPS27L, RPS4Y1, SCD5, SLC4A4,
SLCO1B3, SNAP25, SORD, SPP1, SPRY4, STC1, STXBP6, SUB1, TFAP2B, TFPI2, TGFB1, TNIK, TSPAN4, TTC3, YTHDF1

Down-regulated or lower (109):
- ABCF3 (ATP binding cassette subfamily F member 3)
- AHNAK2 (AHNAK nucleoprotein 2)
- AKR1C1 (aldo-keto reductase family 1 member C1)
- AKR1C2 (aldo-keto reductase family 1 member C2)
- ALOX5AP (arachidonate 5-lipoxygenase activating protein)
- AQP3 (aquaporin 3 (Gill blood group))
- ATP1B1 (ATPase Na+/K+ transporting subunit beta 1)
- BAMBI (BMP and activin membrane bound inhibitor)
- BIK (BCL2 interacting killer)
- BTG1 (BTG anti-proliferation factor 1)
- C2CD5 (C2 calcium dependent domain containing 5)
- CA2 (carbonic anhydrase 2)
- CALML3 (calmodulin like 3)
- CCNA2 (cyclin A2)
- CD24 (CD24 molecule)
- CDC42EP3 (CDC42 effector protein 3)
- CEACAM5 (CEA cell adhesion molecule 5)
- CMAS (cytidine monophosphate N-acetylneuraminic acid synthetase)
- CRK (CRK proto-oncogene, adaptor protein)
- CSNK2A1 (casein kinase 2 alpha 1)
- CSTA (cystatin A)
- CX3CR1 (C-X3-C motif chemokine receptor 1)
- DLK1 (delta like non-canonical Notch ligand 1)
- DNAJB1 (DnaJ heat shock protein family (Hsp40) member B1)
- EED (embryonic ectoderm development)
- EIF5 (eukaryotic translation initiation factor 5)
- EMP2 (epithelial membrane protein 2)
- FCGBP (Fc gamma binding protein)
- GOLT1B (golgi transport 1B)
- GPSM2 (G protein signaling modulator 2)
- GRWD1 (glutamate rich WD repeat containing 1)
- H2BC8 (H2B clustered histone 8)
- HSPA1A (heat shock protein family A (Hsp70) member 1A)
- HSPA6 (heat shock protein family A (Hsp70) member 6)
- HSPA8 (heat shock protein family A (Hsp70) member 8)
- IDI1 (isopentenyl-diphosphate delta isomerase 1)
- IGF1R (insulin like growth factor 1 receptor)
- INAVA (innate immunity activator)
- ISG20 (interferon stimulated exonuclease gene 20)
- IVNS1ABP (influenza virus NS1A binding protein)
- KDM3A (lysine demethylase 3A)
- KLF4 (KLF transcription factor 4)
- KLK6 (kallikrein related peptidase 6)
- KRT14 (keratin 14)
- KRT15 (keratin 15)
- KRT17 (keratin 17)
- KRT23 (keratin 23)
- KRT5 (keratin 5)
- KRT6A (keratin 6A)
- KRT7 (keratin 7)
- MARCKS (myristoylated alanine rich protein kinase C substrate)
- MED6 (mediator complex subunit 6)
- MELK (maternal embryonic leucine zipper kinase)
- MREG (melanoregulin)
- MYO1D (myosin ID)
- NFIB (nuclear factor I B)
- NOP56 (NOP56 ribonucleoprotein)
- NR2F2 (nuclear receptor subfamily 2 group F member 2)
- OPN3 (opsin 3)
- OSER1 (oxidative stress responsive serine rich 1)
- PARP2 (poly(ADP-ribose) polymerase 2)
- PCNA (proliferating cell nuclear antigen)
- PDLIM1 (PDZ and LIM domain 1)
- PEG10 (paternally expressed 10)
- PHF20 (PHD finger protein 20)
- PIP (prolactin induced protein)
- PLCXD1 (phosphatidylinositol specific phospholipase C X domain containing 1)
- POLE2 (DNA polymerase epsilon 2, accessory subunit)
- PRELP (proline and arginine rich end leucine rich repeat protein)
- PRNP (prion protein (Kanno blood group))
- PRPF4 (pre-mRNA splicing tri-snRNP complex factor PRPF4)
- PTEN (phosphatase and tensin homolog)
- RAE1 (ribonucleic acid export 1)
- RAN (RAN, member RAS oncogene family)
- RASSF2 (Ras association domain family member 2)
- RFC4 (replication factor C subunit 4)
- RPP38 (ribonuclease P/MRP subunit p38)
- S100A2 (S100 calcium binding protein A2)
- S100A8 (S100 calcium binding protein A8)
- SERPINB5 (serpin family B member 5)
- SFN (stratifin)
- SIRPA (signal regulatory protein alpha)
- SLC38A1 (solute carrier family 38 member 1)
- SOX4 (SRY-box transcription factor 4)
- SPINK1 (serine peptidase inhibitor Kazal type 1)
- SPRR1B (small proline rich protein 1B)
- ST6GAL1 (ST6 beta-galactoside alpha-2,6-sialyltransferase 1)
- TACSTD2 (tumor associated calcium signal transducer 2)
- TBL1XR1 (TBL1X/Y related 1)
- TBP (TATA-box binding protein)
- TLE1 (TLE family member 1, transcriptional corepressor)
- TM9SF3 (transmembrane 9 superfamily member 3)
- TMEM97 (transmembrane protein 97)
- TNFSF10 (TNF superfamily member 10)
- TRIM29 (tripartite motif containing 29)
- TSPYL5 (TSPY like 5)
- TUBA4A (tubulin alpha 4a)
- TUBB2A (tubulin beta 2A class IIa)
- TUBB3 (tubulin beta 3 class III)
- TUBD1 (tubulin delta 1)
- TXLNA (taxilin alpha)
- UBE2C (ubiquitin conjugating enzyme E2 C)
- UBE2G1 (ubiquitin conjugating enzyme E2 G1)
- VGLL4 (vestigial like family member 4)
- XIST (X inactive specific transcript)
- XPO7 (exportin 7)
- ZFP36L2 (ZFP36 like 2 zinc finger CCCH-type)
- ZHX2 (zinc fingers and homeoboxes 2)
- ZNF706 (zinc finger protein 706)

Gene list: LJP008 MCF7 24H-CGP-60474-0.12
